Gene list: BRD-K65203256
Species: Homo sapiens
Database: Harmonizome dataset LINCS L1000 CMAP Chemical Perturbation Consensus Signatures
Set type: small molecule perturbation
Association: gene-small molecule associations by differential expression of gene following small molecule perturbation
Measurement: gene expression by L1000 assay

Increased expression (233):
KDM5A, SLC11A2, TNFSF13, DLGAP5, ANK1, NDUFA3, GPD1L, TPCN1, TNK1, RHAG, RRP1B, FBRS, ST7, GCNT1, PKIG, DHCR24, NIPSNAP1, PEX5, FXR2, NEU1, BIK, PFKM, ZNF384, CSF1, LDAH,
FNDC4, RAP1GAP, EPHA4, TMC6, CA11, MBOAT7, BBLN, MOSPD3, MYL9, GPX4, MTCH1, PDZK1IP1, FLRT2, EFNB2, RPH3AL, STXBP1, CSF2, TADA3, SLC25A38, ALDH3B1, LDAF1, UROS, AIF1, TSEN34, MAOA,
MRPL33, ZC3H12A, EPS15L1, ALG3, ECHS1, B3GNT4, MSRB2, COX15, LMO3, FIS1, SLC30A9, MILR1, TNFRSF1A, CCDC106, CXCL1, FOXN1, GPX3, GATD3, CTSA, VAMP8, GRAMD4, PIM2, HSPA1A, EIF3K, NFKBIL1,
UROD, PLAUR, CCL11, BLVRB, OAT, PSME1, MFNG, COCH, APEH, SNCA, RRAS, CXCL2, CCDC28B, POFUT2, DYNC1LI2, CLDN16, P3H3, PLEKHF1, HS1BP3, SPTBN4, HDHD3, UAP1L1, CDC42EP2, PORCN, FUCA1,
CDK4, PLTP, KCNIP2, RTL8C, ARL2, DECR2, FAM117A, NPC2, ARL8B, SMPDL3B, SLC25A37, ALDOC, STIP1, POU2AF1, WWOX, APLP1, SLC37A1, LETMD1, CASP9, NFKBIA, CARMIL1, TAC3, DNAJC12, OXSR1, CCT4,
ASCC1, CCNA2, DNAJC4, RBM47, TAPBPL, TNFSF9, GOLPH3L, NQO2, LSS, GMPS, APRT, RITA1, ICAM4, SLC4A1, UCP3, CYBA, PDZD7, MADCAM1, FBXO46, HBQ1, GRB7, SYNGR2, PHYHIP, CXCR1, SERPINB1,
TNFAIP3, RNF144A, CTNS, LRRN3, SLC12A8, RIPK4, DENND1C, CSF3, PLAU, AKR1A1, MAST3, ALOX5AP, TBC1D22A, HINFP, BDH1, ACVR2B, IFI30, CTSG, ASAP3, CTSH, HTRA2, DHRS11, BNIP3, MLF2, HCLS1,
NSG2, GDAP1L1, FAXDC2, KCNQ1DN, VPS52, SCN2B, PREB, BACH2, DTX3, PALM, PTCRA, SNRNP25, TPSD1, BCL2L11, ERCC2, RNF208, WIPF2, ZDHHC7, CUTA, GNA15, ARPC1A, TCF15, SPINT2, PF4, CTBS,
PBXIP1, PODXL, ADRA2A, SEL1L3, BACE2, FBXL14, ACAD10, CAMKV, HDAC11, ICAM2, SSBP2, CYP11B2, COX6B1, SDHAF1, TST, CNNM2, ASAH1, EDEM2, MCUB, SSX3, AGAP2, PHLDB1, DMTN, DENND5A, SLA,
P4HTM, SOCS3, NDUFS7, BCL10, TAL1, IQCC, ENTPD2, RPS29

Decreased expression (315):
RO60, LRRC49, STK10, SS18, RNF138, SIM2, LECT2, F9, ATRX, PTPN12, F11, ROCK1, ZNF432, RBM26, PRC1, CLPX, ITIH3, PLEKHA2, ADAMTS6, MYO10, APCS, ZSCAN9, PDCL, ZNF136, RFWD3,
MAP4K5, CYP2C8, CNOT6, STAM2, ALDH8A1, NSUN6, GPD2, LARP7, NHLRC2, ZNF426, ITIH4, ELK4, GTF2H2B, IFT74, KLKB1, EIF4G2, CCDC68, CFHR2, MBL2, PANX1, TTPA, C8G, HPR, PTPN13, SLC2A2,
GNAT2, GAB1, GYS2, APOF, CFHR5, AGXT, RFX7, SEC24B, FETUB, ZNF177, ANKRD49, ADH1A, PON1, KLK5, PHACTR4, SBSPON, ROCK2, BMPR1A, P2RX7, HNRNPM, UPB1, PSMD12, VPS54, C6orf62, HNRNPA3,
F8, CAMSAP2, AFM, RET, ZFP37, HNRNPH1, TIMM17A, CFHR4, AGBL2, AKR1C4, CUL5, SERPIND1, VTCN1, SMCHD1, PATJ, ELAVL2, TASOR2, SH3TC2, SDS, ZNF492, EFS, C6, CLOCK, PLAGL1, PDS5B,
TCF21, CYLC2, LRRC37A3, TLK1, TRA2A, SLC6A1, USP16, BRWD1, SAA4, AMBP, MATCAP2, EGLN3, RBM4, PPP6R3, GABRA3, PGAP1, TLR3, SH2D4A, CYP2J2, ACSM5, ZNF204P, KNG1, CCNT2, HAO1, RFNG,
SRBD1, ZNF614, WNT11, PLG, FBXL5, FAT1, MYRIP, RIN3, GRB14, DYM, CYP4B1, CSPG4, MARK3, KRT84, ARNT2, IKZF2, ZNF702P, C9, SEC14L4, CPT1A, FGF5, CYP4F3, USP34, UBQLN4, MASP2,
MYH15, MIA3, NFIX, CEP170, SREK1, SS18L1, CCP110, VANGL1, ASTN2, SLC6A3, TIMP1, CEP192, PAK2, PRR11, CYP2C18, WNT16, PCGF3, ZNF112, CCL16, MED14, KCNA5, CASP6, CYP4A11, CYP3A7, ZNF562,
ZNF180, ARHGAP24, LTB4R, IGSF3, HSD17B6, OTUD4, FAF2, ITIH1, DDX5, GFOD1, MTSS1, SORCS3, KCNA1, IFT81, SYNC, SLCO1B1, FZD10, ZNF484, SIPA1L1, LPAL2, CCL24, SCIN, ZBTB20, SNX16, F12,
UGT2B4, SERPINC1, HPX, WNT5A, DYNLT1, CUL3, ZNF107, CYP2E1, ST18, SCN11A, MAN1A2, ZNF236, MAP3K1, ZNF271P, PKP2, CBX1, FCN2, CPB2, ZP2, SLC20A2, ABCD3, ANGPTL3, GBE1, IFNA5, IRX4,
SPTLC3, DNMT3L, VGLL1, HHAT, ARG1, COL3A1, CACNA2D2, ATP8B1, BAAT, ROR2, RHBG, RBM41, C10orf88, MORC3, DPYS, ZNF354A, ANG, LAMA4, EVI5, EXPH5, TNNI3K, TAF1D, C8A, FGR, PRMT8,
HK3, F13B, COL1A2, RPS6KA6, FRY, CYP39A1, PSG2, SHANK2, SEC63, SLC25A32, SPATA7, COIL, ZNF500, POLI, NUFIP1, CPN2, C8B, NOD2, CACNA2D1, RRN3, GPR17, WDR41, CEP97, MNS1, PLEKHS1,
UBE2E3, PIKFYVE, RIPPLY3, GRM7, RB1CC1, CACNA1A, INHBB, ZNF721, CNTNAP1, GPLD1, CEBPG, ZNF280D, PKD2L2, POLR2J4, RNF125, SPATA6L, F2, RGP1, FAM169A, VSTM4, NUBP1, DLG3, MYLK3, CFAP44, ANGPTL4,
NRXN3, PHC3, MPZL2, ZBBX, COL19A1, CPEB3, FCF1, SFMBT1, KDSR, TRAPPC13, CFAP46, ZBED5, NLGN4Y, INSL5, PIAS2
